Gene set: Clocortolone
Species: Homo sapiens
Database: Enrichr library LINCS L1000 Chem Pert Consensus Sigs
Set type: genes differentially expressed after treatment with a drug or compound
Resource: https://maayanlab.cloud/sigcom-lincs/#/Download

Up-regulated or higher (241):
ABHD6, ACAA2, ACAT1, ACTA1, ACTN2, AGL, AKR1C1, AKR1C2, AKR1C3, ANGPTL2, ANPEP, APEX1, APLP1, APOD, AREG, ASPA, ATP1B3, ATP2A1, ATP5F1C, AUTS2, BAD, BCAS1, BGN, CA2, CA3,
CADM1, CALB1, CALML3, CALML5, CALU, CAMK2N1, CAPN9, CASQ1, CBFA2T3, CCN3, CCNB1, CCR7, CDH13, CEMIP, CHAC1, CHD1L, CHGB, CKM, CKMT2, CLCN4, CLIC3, CNR1, COBL, COL15A1, COL1A2,
COL2A1, COL3A1, COL5A2, COL6A3, COQ8A, CPA3, CPE, CREB3L1, CRISPLD2, CSRP3, CST1, CTSE, CXCL12, DAZAP1, DES, DFFB, DIP2C, DKK1, DLC1, DPYSL2, DSC2, DSC3, DSG1, DSG3, DSP,
E2F2, ENPP2, EPS8, F2RL1, FA2H, FABP5, FGFR1, FLG, FLNA, FSTL1, FZD5, GCNT1, GDI2, GSTA1, GYPA, HACD1, HBD, HEBP2, HIRA, HMG20B, HNRNPH3, HSPB3, HSPB7, ID1, IFRD2,
IGFBP6, IMPA2, JADE2, JAG1, KBTBD11, KDELR3, KLHL41, KRT13, KRT14, KRT6A, LDB3, LTBP1, LYZ, MAEA, MAGED1, MAP7, MB, MBTPS1, MGAT4B, MKNK2, MME, MMP12, MTPAP, MUC5B, MYBPC1,
MYH1, MYH2, MYH7, MYL1, MYL2, MYL3, MYLK, MYOT, MYOZ2, MYRF, NDRG1, NEBL, NOL11, NQO1, ODC1, OLFML2B, P3H2, PAPSS1, PDE4DIP, PDGFC, PERP, PEX5, PHYH, PITX1, PKP1,
PLLP, PLXNA1, PMP22, POSTN, PRKCA, PROS1, PRR4, PRUNE2, PSG5, PTTG1IP, PYGM, RAB25, RAB32, RELB, RGCC, RNF128, RRS1, RXRA, S100A10, S100A7, S100P, SCG2, SCGB1D2, SCGB2A1, SCGN,
SEC31A, SELENOP, SERPINA1, SFPQ, SGCB, SH3BGR, SH3YL1, SI, SIRT3, SLC27A2, SLC2A1, SLC2A3, SLC2A5, SLC39A14, SLC6A8, SLC7A1, SLC7A5, SLCO4A1, SLN, SMAD1, SMPDL3A, SMPX, SNX7, SPATA2L, SPINT2,
SPOCK1, SPON2, SPRR1B, SPRR3, SRPX, ST18, STAM, STAR, STATH, SVIL, SYNPO2L, TACC2, TBL1X, TCAP, TFF1, TFF2, TFF3, TGFBI, THBS4, TIMP3, TNFRSF11B, TNNC1, TNNC2, TNNI1, TNNI2,
TOB1, TPD52L1, TPM3, TRDN, TTC3, TTN, TUBB2A, UBQLN2, USH1C, USP13, VCAM1, VIL1, VSNL1, YME1L1, ZFP36L2, ZMYM2

Down-regulated or lower (246):
ACKR3 ADAM10 ADAMTS1 ADGRL2 ADH1B AEBP1 AK4 AKAP12 ALDH1A2 ALDH1A3 ALOX5AP AMACR ANOS1 APOC1 APOC2 ARHGDIB ARPC1B ARPC3 ASAP2 ASS1 ATP12A BACE2 BCHE BEX4 BHLHE41
BICD1 BST2 BTG1 BTG2 C3 C4BPA C7 CADPS2 CANX CARHSP1 CASP1 CASP10 CCL20 CD59 CDC42EP3 CFB CFH CFHR2 CFI CHMP2A CNN3 CP CPM CRK CSGALNACT1
CSRP2 CTSS CXCL1 CXCL6 CXCL8 CYBB CYP4B1 DEFB1 DHRS9 DIPK1A DNAJC24 EDEM3 EDN3 EEF1D EHF EIF5 EIF5A ELK3 ELOVL5 EMC2 ENC1 EPHB2 ESR1 EXOSC4 FBXO9
FCGR2A FCGR2B FCGR2C FGL1 FGL2 FIS1 FJX1 FOSB FXYD6 FZD6 G0S2 GAS7 GDE1 GIMAP4 GPX3 GUCY1B1 GUK1 HIPK3 HMGCS1 HOXB2 HP HSPB8 IFI16 IFI30 IFI44
IFI44L IFI6 IL13RA2 IL1A ITGA4 JCHAIN KCTD12 KIAA0753 KLHL23 KLK5 KLK7 KRT23 KRT7 KYNU LCN2 LDB2 LDLRAD4 LEF1 LGALS1 LGALS3BP LGMN LIMCH1 LTBP2 LY96 LYN
LYPD1 MAGT1 MCAM MCL1 MECOM MICB MMP1 MMP10 MMP7 MPPED2 MRPS16 MS4A4A MYCL MYH10 MYLIP NFIB NMRK1 NPC2 NPTX1 NPY1R NR2F2 NSG1 NTAN1 OAS1 OPHN1
OXR1 P2RX5 PARP8 PDE1A PDIA3 PDIA6 PDZD2 PDZK1IP1 PLA2G2A PLAAT4 PLAT PLBD1 PLIN1 PLK2 PNMA8A POP5 POU2AF1 PRKAR2B PSMC3IP PTEN PYCARD QPRT RARRES1 RASA1 RBP1
RCN1 REEP1 RESF1 RFX5 RGS16 RGS4 RNASE1 RNASE6 RNF167 S100A12 S100A9 SAMSN1 SEL1L3 SEMA3C SFRP1 SIX1 SKAP2 SLA SLC25A14 SLC43A3 SLC44A4 SLC4A4 SLPI SMAD6 SPON1
SPRY1 SPTBN1 ST6GAL1 STK3 STUB1 STXBP2 SULT1A1 SULT1A2 TAF10 TLN1 TMOD3 TMT1A TNFAIP2 TNFAIP3 TNFSF10 TNIP1 TOMM34 TPD52 TPST2 TRAF5 TRAPPC3 TRIB2 TRIM44 TSEN2 TSPAN13
TTC9 TXNDC9 UBL5 UCHL1 UCP2 UQCRQ VAMP2 VNN2 VPS28 WEE1 WFDC2 WT1 YPEL5 YWHAB YWHAE ZBED2 ZKSCAN1 ZNF134 ZNF264 ZNF551 ZNF586
